Set: CPC006 SW620 6H-srt-1720-11.1
Species: Homo sapiens
Database: Enrichr library LINCS L1000 Chem Pert
Set type: genes differentially expressed after treatment with a drug or compound
Resource: https://clue.io/

Up-regulated or higher (49):
HUWE1, ICAM2, HIP1R, WSB1, GPATCH8, NR3C1, NPEPL1, DKFZP434A062, YME1L1, ITGB1BP1, BTD, CUL4B, EXT1, STUM, KAT8, PPP1R14B, ASB4, ATP1B1, GNA11, ASIC2, CFAP68, RALBP1, PSMB1, HUS1, RPL18,
EDA, ATP6V0A1, PKLR, ARID4B, IGF1R, REEP4, RRP12, CILP, CCND1, TBC1D1, CHRNA3, HSPG2, RREB1, C1QA, DOCK6, NPHP4, COL4A3, PWP1, XBP1, CPSF4, IL16, RPA1, RADX, LPGAT1

Down-regulated or lower (22):
- AMT (aminomethyltransferase)
- AMZ2 (archaelysin family metallopeptidase 2)
- AP3S2 (adaptor related protein complex 3 subunit sigma 2)
- ARHGAP35 (Rho GTPase activating protein 35)
- ATP6V0E1 (ATPase H+ transporting V0 subunit e1)
- ATP8B4 (ATPase phospholipid transporting 8B4 (putative))
- CASP10 (caspase 10)
- CAV1 (caveolin 1)
- CDHR1 (cadherin related family member 1)
- CDK16 (cyclin dependent kinase 16)
- CLCN7 (Cl-/H+ antiporter 7)
- COBL (cordon-bleu WH2 repeat protein)
- DKC1 (dyskerin pseudouridine synthase 1)
- DNAJC9 (DnaJ heat shock protein family (Hsp40) member C9)
- DSP (desmoplakin)
- ELK4 (ETS transcription factor ELK4)
- EVA1B (eva-1 homolog B)
- GABRA4 (gamma-aminobutyric acid type A receptor subunit alpha4)
- GATA3 (GATA binding protein 3)
- HADHB (hydroxyacyl-CoA dehydrogenase trifunctional multienzyme complex subunit beta)
- HCG4 (HLA complex group 4)
- OGDH (oxoglutarate dehydrogenase)
